# BRD-K65904652_-666_MCF7_24.0_h_10.0_um

Organism: Homo sapiens
Source: Harmonizome dataset LINCS L1000 CMAP Signatures of Differentially Expressed Genes for Small Molecules
Set type: small molecule perturbation
Association: gene-small molecule associations by differential expression of gene following small molecule perturbation
Measurement: gene expression by L1000 assay

Increased expression (42):
CSRP1, SYT1, GAS1, CSGALNACT1, UBE2L6, IGFBP5, STC1, PYGL, MLLT11, FOXO4, SERPINA3, TGFBI, WNT5A, PAM, GOLM1, PLIN2, ALDOC, PLPP1, SFRP1, RHOBTB3, ECM1, SLC2A6, DDIT4, ADM, TMSB15A,
SERINC5, GLRX, MKNK2, TXNIP, PFKM, SPOCK1, PGM1, HEPH, IFI27, NDRG1, SLC1A1, NELL2, SERPINE2, CD55, SAT1, CFD, UCHL1

Decreased expression (9):
ADI1, ALCAM, CDKN1B, ICAM3, ODC1, PDGFA, PPIF, S100A2, SCAND1
